Pmp22 OE mouse GSE1947 sample 948
Mus musculus, Enrichr library Gene Perturbations from GEO

Study: GSE1947
Set type: genes differentially expressed after knockdown, knockout, mutation or overexpression of the named gene
Resource: http://www.ncbi.nlm.nih.gov/geo/

Up-regulated or higher (270):
Nucks1, Ss18, Timp3, Cbx6, Srsf11, Ubb, Tmed10, Ywhah, Gpam, Rnf141, Tcf12, Rab20, Kras, Eef2, Ca3, Drc5, Csrp2, Wdr82, Vps26a, Npc1, Pou3f1, Jam3, Klf9, Ctnnb1, Dusp16,
Prdx1, Kcna1, Pnrc2, Cd9, Actr3, Lgals1, Eid1, Kmt2e, Nutf2, Litaf, Pip4p2, Fam171a1, Rnf103, Cfd, Fut8, Dynll1, Efhd1, Postn, Ube2w, Pcbp1, Fkbp1a, Rplp0, Sbno1, B2m, Fbp1,
Bmi1, Ezr, Gm11847, Chd4, Rbm3, Jarid2, App, Parg, Rmnd5a, Pdhb, Mcam, H3c2, Ss18l2, Rraga, Emid1, Sox4, Ccni, Id4, Ppp2cb, Fyttd1, Mapt, Lmo1, Reln, Ybx1, Azin1,
Ddhd1, Aopep, Erbb3, Tnfrsf21, Tomm34, Btg1, Rab18, Anxa1, Cd63, Qki, Vmp1, Tm9sf1, Ccn3, Ap3s1, Ppp1cb, Notch1, Btbd1, Cyfip1, Eeig1, Ndfip1, Fam120a, Itm2b, Mdh2, Zfand6, Hspd1,
Arpc1b, Ei24, Laptm4a, S100a6, Zranb2, Ddit4, Dag1, Slc44a1, Sh3gl3, Anxa4, Atp6ap2, Hspa8, Unc119b, Ndrg1, Plk2, Hnrnpm, Clic4, Cachd1, Nedd4, Ppic, Slc6a1, Rhob, Phldb2, Calm2, Rnasek,
Gnai3, Sox2, Cadm1, Xlr3b, Map3k1, Art3, Itgb1, Anxa5, Aatk, Srsf6, Zkscan3, Serpine2, Clvs1, Snrpe, H3f3a, Rasd1, Slc12a2, Cerk, Actg1, Cd47, Tm7sf3, Dip2b, Cpe, Pdha1, Tpp1,
Skp1, R3hdm1, Lrrc58, Elovl5, Eif4a2, Bzw2, Atp1b3, Gatm, Rcn1, Fyn, Ube2g1, Ccnl2, Id2, Gsdme, Pmp22, Rabggtb, Arhgap39, H3c11, Marcks, Jtb, Atp6v0c, Abca1, Sppl3, Lamb1, Npm1,
Fxyd3, Septin7, Eef1a1, Lpl, Etv1, Snx6, Ctss, Brox, Lats2, Tmem38b, Papss1, Cbfb, Hmgb3, Selenof, Cipc, Tsx, Nr1d2, Sgk1, Hspg2, Ilf3, Ephb3, Tg, AW549877, Ppp3r1, Impa1,
Ptprs, Slc25a15, St6gal1, Pls3, Mtch2, Arglu1, Sowaha, Ddx5, Stk10, Trio, Srsf5, Zfand5, Sat1, Cyp2e1, Hnrnph1, Hif1a, Plekha1, Egr2, Tmx1, Morf4l1, S100a4, Ndufv1, H3f3b, Hmgb1, Asah1,
Tra2b, Ddx17, Slc25a5, Scd1, Clk1, Arl6ip5, Ppid, Fos, Zfp281, Ca14, Tmed7, Cd164, Dld, Gpr137b, Gm7426, Ckb, Atp5f1a, Dmd, Fam76b, Hnrnpll, Nrep, Ptma, Crlf3, C78444, Plp1,
Thrsp, Hmgn1, Tmem59, Nucleolin, Sdc4, Dr1, Itih5, Atp6v1b2, Rai2, Mpz, Tgif1, Pitx1, Atp5c1-ps, Csnk1a1, Pdia3, Retreg1, Cask, Cuedc2, Txndc16, Adcy2

Down-regulated or lower (330):
Prdx4, Vti1b, Fez1, Cldn5, Itpkb, Stmn1, Atp5if1, Arxes2, Ndrg2, Mt2, Hba-a2, Ndufa13, Gapdh, Htra1, H2-T11-ps, Myh4, Tubb6, Cd55, Ndufs6, Gas6, Rs1, Clta, Calr, Naxe, Rpl22l1,
Gja1, Pea15a, C1qc, Kdelr1, Lamp1, Tmem119, Mprip, Cd59a, Tnni2, Zfr, Selenos, Lbp, Fgf4, Crip1, Rtn1, Ogn, Gdi1, Sypl1, Arpc2, Dnaaf10, Ripor2, Romo1, Rtn4, Actn3, C4a,
Col1a1, Rpsa-ps10, Col6a2, Hspb2, Lox, Itm2a, Egln1, Ahcy, Rpl41, Fgf1, Il11ra3, Hras, Tmem176a, Pvalb, Fscn1, Cops9, Myo1c, Pcyt2, H2-D1, Col6a1, Ndufa5, Ndufa2, Inpp5a, Mrpl42, Paip2b,
Rps10, Cst3, Pdrg1, Cd151, Nek7, Islr, Fkbp3, Pdgfa, Gpx4, Acly, Syf2, Prx, Emc10, Gsn, Glrx3, Pla2g12a, Tuba1c, Nucb1, Fntb, Eng, Acaa1a, Cox7b, Tmem176b, Cox17, Arhgap45,
Nacc2, Col4a1, Rab11b, Pkdcc, D030029J20Rik, Fads1, Ndufa7, Rell1, Prkca, Laptm4b, Spp1, Rplp1, Tmsb10, Svil, Pgrmc1, Limch1, Ldlr, Adgrd1, H3c14, Ech1, Ly6a, Fdps, Gm15772, Ptpn6, Tmem106c,
H1f2, Ddah2, Mup4, Cox5b, Tmem160, Rps18-ps6, Cd99, Itgb4, H2-Q7, Pkm, Sparc, Rpl14, Rpl13, S100a10, Tnxb, Wnk1, Rarres2, Dpep1, Anapc5, Lmo7, Nes, Gstk1, Kif1c, Msmo1, Cavin2,
Pdcd5, Ly6e, Mtch1, Myadm, Tsnax, H2-Aa, Rpl34, Qdpr, Pptc7, Serping1, Man1b1, Ccl6, Eif3k, Rpl12-ps1, Brk1, Anxa2, Igfbp6, Ap4s1, Mfap5, S100b, Rbp4, Arln, Crtap, Nop10, Ank3,
Myl1, Elovl6, Arl6ip1, Smdt1, Uqcr10, Cmbl, Ap3d1, Cyp4v3, Rap1gds1, Gstm1, Cd74, Gpc3, Sqle, Nbl1, Fth1, Calm1, Plac9, Tlcd4, Pla2g7, Zwint, C3, Eef1a2, Ccn4, Cdh5, Nop53,
Tmod3, Kmt5a, Cnn3, Ahnak, Tuba1b, Enpp2, Fxyd1, Tubb5, 4833439L19Rik, Lamb2, Palm, Myl9, Aldoc, Evi5, Cers2, Bgn, Stx4a, Rrbp1, Fgl2, Cavin3, Aldh2, Eno3, Cpxm2, Smoc2, Akr1a1,
Hmgcs1, Mpdz, Fdft1, Sult1a1, Reep5, Hbb-b2, Hsd17b12, Arhgap21, Col6a3, Npc2, Pcolce, Laptm5, Igf2, Cox6a1, Hcfc1r1, Sod1, Sptlc2, Polr2l, MARC2, Stxbp1, Fn1, Rps27rt, Pfdn2, Ndufb11, Slirp,
Maged2, Tmsb4x, Rpl19, Snca, Cyb5r3, Sft2d1, Serpind1, Anxa3, Gpat4, Actc1, Tpm1, BC026585, Itm2c, BC004004, Flot1, Gabarapl1, Lancl1, Ndufb3, Gucy2c, Rpl28, Tab2, Hba-a1, Fcgrt, Maged1, Epn1,
D430019H16Rik, F11r, Acta1, Rgcc, Slc25a1, Ilrun, Tnnt3, Jund, Macf1, P4ha1, Dbnl, Nab1, Ndufb7, Ptms, Tagln, Comt, Sar1a, Dhcr24, Pter, Prkacb, Akr1b1, Rps3, H19, Atp2a1, Ube2r2,
Cd24a, Rac1, Ostf1, Tnnc2, Hbb-b1, Pgm2, Mapk3, Mfge8, Sncg, Ckm, Vkorc1, Xpo7, Idi1, Ezh1, Cmtm6, Mylpf, Cyp51, Atp5mk, Gstm5, Uchl5, Tprg1l, Gnai2, Rnpepl1, Cp, Thy1,
Dstn, Clec3b, Ndfip2, Ftl1-ps2, Sirt2
